Organism: Homo sapiens
Source: Harmonizome dataset LINCS L1000 CMAP Chemical Perturbation Consensus Signatures
Set type: small molecule perturbation
Association: gene-small molecule associations by differential expression of gene following small molecule perturbation
Measurement: gene expression by L1000 assay

Increased expression (245):
FRK, SNX13, ARNT2, ALOX5, RAE1, ADPGK, LCMT1, NALF2, GK3, OR7E24, SLC35A1, CSN1S1, HGSNAT, GPNMB, SECTM1, IKBKB, MARCO, ATP6V0E1, PEX11A, FAT1, PSMD1, HLA-DRB6, TRIM27, FOXA1, SNX2,
SRF, TAS2R13, TOR3A, H2BC21, NAA11, ZDHHC4, RNASE1, GAGE1, TAX1BP1, ALG6, CEMIP, SLC6A16, KIF5C, TXNRD3, DNAL4, UGT8, COASY, MIOS, STMN1, STAMBP, OFD1, SFT2D2, PLA2G7, AGO4, VPS33B,
RNASEL, CENPM, ZBED5, FIRRM, GRIA2, TRANK1, MFSD1, E2F6, DIDO1, MMP20, IQCB1, POM121L9P, EIF2AK2, MMP3, ADAT1, ZBTB6, CLEC10A, NPL, CCR2, RFWD3, ARSB, OGFOD2, JAK2, MPL, BANP,
SAMM50, MS4A5, HLA-DMB, ADAMTS6, TAS2R14, NARF, H1-2, CENPU, GGA2, LGR5, HLA-DMA, PYHIN1, FUCA1, APH1B, SEMA3E, SYT13, POGLUT1, LYZ, ADAMDEC1, IFNA14, PTPRF, DYNLRB1, CABYR, CT55, CBY1,
PSMC1, IFT70A, MKLN1, ZNF280B, IQCH, HMGCL, NAT10, CFAP44, HINFP, PPWD1, MRM2, MFAP3L, PIK3R3, GTF2E1, DCT, MARCHF1, PSMB2, RAMP1, LRP2BP, PANK4, DPP6, ZNF280A, H1-5, NSF, PIR,
PRR13, TMCO1, ITCH, NCOA4, PRKAA2, KLRD1, FCER1A, CD1A, TRIP11, KYNU, LAMA1, CCR5, ZNF287, RFX3, PAPSS1, NENF, SLC24A1, FAM184A, CCPG1, IFT56, POLR2B, TYROBP, CUL4B, KPNA6, RUFY1,
PPP1R7, EFHC2, PARP11, CLDN4, GDI2, DRC9, GSAP, OR7A17, HEXA, H2AC8, PBX1, KIAA0319, DSP, SFMBT1, IFNA16, VDAC3, ACO1, NECAP2, SCGB1A1, ULBP1, LUC7L, CDC40, LYST, UTP6, GPR18,
FKBPL, NOTCH2, SDR39U1, CASP4, TK1, ZC2HC1C, ORC5, TLR1, RTN1, POLB, PSMD13, TALDO1, NDUFAF3, ZPBP, UFSP2, MITF, GAPDHS, ACTR3B, CCDC121, GRIK2, AARSD1, MDK, LINS1, CALCOCO2, DDI2,
COPS4, ZSCAN16, DGKG, ASB4, SEC24B, PKD1, SLC5A6, MRNIP, FAM66D, BTRC, NEB, PRKCZ, GSTM3, DRG1, FPR3, ARHGAP45, GCNT2, CETN2, CNTN5, ZBTB14, DLX2, HEMK1, H2BC3, TMEM134, MRTFB,
ACKR4, CLEC7A, ZNF232, FMO5, ANKMY2, NEIL3, TUBAL3, IRAK4, SLC25A20, GLCE, ABCA3, H4C1, GABRP, RFC4, PCSK1N, CRYM, MCM7, IL1R1, ATP6V1E1, CRTAC1

Decreased expression (204):
AGL, PGF, ZNF395, FBXW2, ZNF706, VPS13B, MEX3C, CHST7, RC3H2, MED13, GALNT6, SPRY2, CCND2, CHSY1, CTBP1, BCAT1, DYSF, RGS5, CNIH3, WDR43, ROBO4, DBH, KLK14, SPIN1, TMEM260,
TOMM20, MOCS1, RBMS3, FKTN, SH3PXD2A, CHD1, OR2H2, TSPAN12, NAA16, AVIL, ALDH7A1, EHBP1, SNAI1, AGPS, NID1, PRDM14, LPO, SLC17A9, ALAD, FMNL1, TARS1, UBXN2B, RAB14, ADGRL2, JRKL,
FOXP3, LDB2, BICD2, FXN, TSC22D2, CEP43, CHD9, SPARC, ATF7, SLC6A3, GRPEL1, CDK6, ETV3, STAT1, KHDRBS3, RHOBTB3, HGF, HNRNPK, GPC4, TAF2, PDGFA, PRR4, MINDY3, S1PR1, RAP1A,
HBE1, KPNA4, APBA3, MARCKS, ACKR2, FAM168A, CAPN15, TTPAL, CBL, ZNF551, EBF2, SPRY4, CDK18, ZMYM2, VWA8, OPRPN, GOLPH3, ELOC, VDAC1, PACS1, KCTD3, TRAK1, SLC25A32, SUGCT, TBKBP1,
PSMD5, KRAS, SGCE, BID, AZIN1, ACYP1, RRAD, SLC17A4, SARDH, NYX, RARA, KCNQ3, FNDC3A, WDR1, AGPAT5, PRMT2IP, UBR5, N4BP3, SOWAHC, DOCK6, MLLT11, HK2, CDH6, SNX7, HNRNPA3,
RPL26, PHAF1, TNIP2, NR1D2, FZD4, UBE2K, CAPN5, ADAM19, OLFML2A, LIMD2, FOXN3, HS6ST1, ZBTB32, HEYL, CCDC70, IARS1, SUCLG2, CD70, UFM1, TBC1D8B, CSDC2, NUDT15, SMG5, SYNJ2, NDST1,
LSP1, SFPQ, ADCY7, CATSPERG, PRDX2, GMEB1, C1orf56, FNDC8, KLHL4, CCNG1, LRRC32, CREB3L1, LYPLA1, NT5M, POLR2K, KIF16B, OPA3, TM9SF4, NR4A2, LAS1L, MYH10, EFNB2, SCAF11, SNRPE, EDNRB,
ARFGEF2, PRB1, GRK5, TJP2, LAPTM5, BRPF1, FLT1, IPO5, PKIA, EDN1, SPIDR, CHRM3, TPI1, EIF2AK3, CACTIN, PRKN, UBTD1, FSTL3, CRYAA, DRG2, PIN1P1, DNMT3B, STRN4, GJD2, SMG1,
VPS13A, ACADL, MCC, IRF4

Gene set: BRD-K48235533
